Perturb_11419_KD_CD95L_SRP302700
Homo sapiens, Harmonizome dataset PerturbAtlas Signatures of Differentially Expressed Genes for Gene Perturbations

KD perturbation targeting CD95L in LNCaP cell line (Study accession: SRP302700) (PerturbAtlas)

Set type: gene perturbation
Association: gene-gene perturbation associations by differential expression of gene A following perturbation of gene B
Measurement: gene expression by RNA-seq

Increased expression (100):
TMEM184C, KDM6B, WNK2, MED16, RNF44, RNF41, NCOR2, MCM2, USF2, SOX12, ZDHHC5, MIDN, RPUSD1, ALCAM, DUS1L, SET, MARVELD1, ABCA2, DNAAF5, NALF2, REPIN1, FN1, RNF4, NUDT19, JUND,
POM121C, ARHGAP1, POLR2A, FAM234A, MORF4L1, ADGRG1, RNF187, ABR, TAPBP, ASPNAT, PIP5K1C, PAK4, DAP, BCL9L, NR1H2, ENAH, MED22, STK40, SRM, PLPPR2, DOT1L, SZRD1, CAPN15, MLLT1, NFIX,
TCOF1, MKNK2, MAP4, TOM1L2, ZNF598, WNT7B, SGPL1, TNFRSF21, PROSER1, CBX6, CKAP5, ANKRD52, SCNN1A, FOXP4, MAP1B, ZBTB7A, KLHDC3, SLC7A1, NOTCH1, H6PD, PRAC1, COX7A2L, CDIPT, USP10, NIPAL3,
NUP210, DNAJB1, CPTP, CAMK2N1, HSD17B10, PPP6R1, SLC25A22, EIF4EBP2, RBM15B, SPINT1, SEC16A, DSEL, LONP1, NONO, POM121, GATAD2A, PKD1, GNA11, H2AX, ALDH18A1, CLPB, SACK1F, ABHD2, SLC7A8, NCS1

Decreased expression (100):
SPTSSA, PPTC7, TEF, ERMP1, GSKIP, LIMA1, RAB12, TMTC4, UGP2, SLC26A2, SLC6A6, CEP20, ARMC1, TSEN15, FNDC3A, STK38, KLHDC8B, TUFT1, SEC24A, JKAMP, KLHL28, GPD1L, H2BC8, VAMP7, PUDP,
SORT1, SLC35A2, ZNF350, XXYLT1, SCAMP5, TMEM43, SNAPIN, USP46, CARNMT1, LSM3, ACER2, FRK, STARD3, FAM217B, LSM14B, E2F3, PTPRG, WDR37, RAB11FIP4, STXBP4, CEMIP2, CCNT2, DESI1, GNPDA1, BTBD7,
GCNT2, CEL, ZYG11B, TEAD1, CAMLG, FBXO45, LIN7C, SNW1, CLDND1, YRDC, KLHL42, CASD1, IGSF3, TMTC2, SRD5A1, ANKS1A, KLHL15, PCID2, PFN2, RYK, CHIC1, PDP2, UBA3, USP12, DNAJC16,
SCML2, AP1S3, SHLD2, NHS, MXD1, ATP6V1C1, CBR1, TRMT10C, KLHL20, NLRP6, EFR3A, PRKRA, TBCC, ABHD3, MXI1, VANGL1, NSL1, KIAA0513, NEK7, FBXL5, MPZL3, KPNA3, TIGAR, TRIM23, ANKRD46
